CPC004 HA1E 24H-meloxicam sodium-10.0
Homo sapiens, Enrichr library LINCS L1000 Chem Pert

Set type: genes differentially expressed after treatment with a drug or compound
Resource: https://clue.io/

Up-regulated or higher (23):
- ABCC3 (ATP binding cassette subfamily C member 3)
- ACSF2 (acyl-CoA synthetase family member 2)
- ADARB1 (adenosine deaminase RNA specific B1)
- AMZ2 (archaelysin family metallopeptidase 2)
- CCNH (cyclin H)
- CD320 (CD320 molecule)
- CUL9 (cullin 9)
- DTL (denticleless E3 ubiquitin protein ligase adapter)
- EPS8L2 (EPS8 signaling adaptor L2)
- IL6ST (interleukin 6 cytokine family signal transducer)
- ITGA2B (integrin subunit alpha 2b)
- ITSN1 (intersectin 1)
- KCND3 (potassium voltage-gated channel subfamily D member 3)
- LCN2 (lipocalin 2)
- LILRB3 (leukocyte immunoglobulin like receptor B3)
- NR2E3 (nuclear receptor subfamily 2 group E member 3)
- PSORS1C2 (psoriasis susceptibility 1 candidate 2)
- PVALB (parvalbumin)
- PVR (PVR cell adhesion molecule)
- RTF2 (replication termination factor 2)
- SMYD3 (SET and MYND domain containing 3)
- TCP11L1 (t-complex 11 like 1)
- TRIM13 (tripartite motif containing 13)

Down-regulated or lower (35):
- DOCK5 (dedicator of cytokinesis 5)
- HEG1 (heart development protein with EGF like domains 1)
- NALF2 (NALCN channel auxiliary factor 2)
- ARID1A (AT-rich interaction domain 1A)
- PIGF (phosphatidylinositol glycan anchor biosynthesis class F)
- FGA (fibrinogen alpha chain)
- CD7 (CD7 molecule)
- CEP290 (centrosomal protein 290)
- CBFA2T2 (CBFA2/RUNX1 partner transcriptional co-repressor 2)
- CPS1-IT1 (CPS1 intronic transcript 1)
- FBLN1 (fibulin 1)
- CXCR1 (C-X-C motif chemokine receptor 1)
- ARMH3 (armadillo like helical domain containing 3)
- CYP2A7 (cytochrome P450 family 2 subfamily A member 7)
- BFSP2 (beaded filament structural protein 2)
- MAP3K4 (mitogen-activated protein kinase kinase kinase 4)
- B4GALT3 (beta-1,4-galactosyltransferase 3)
- AGXT (alanine--glyoxylate aminotransferase)
- SMC4 (structural maintenance of chromosomes 4)
- GNAT1 (G protein subunit alpha transducin 1)
- AP3S2 (adaptor related protein complex 3 subunit sigma 2)
- ARHGAP22 (Rho GTPase activating protein 22)
- BABAM2 (BRISC and BRCA1 A complex member 2)
- AKR1A1 (aldo-keto reductase family 1 member A1)
- HLA-DRA (major histocompatibility complex, class II, DR alpha)
- RNPS1 (RNA binding protein with serine rich domain 1)
- CFLAR (CASP8 and FADD like apoptosis regulator)
- CPS1 (carbamoyl-phosphate synthase 1)
- BAIAP2 (BAR/IMD domain containing adaptor protein 2)
- ATP9A (ATPase phospholipid transporting 9A)
- IL27RA (interleukin 27 receptor subunit alpha)
- GNG5 (G protein subunit gamma 5)
- AKIRIN2-AS1
- GRM1 (glutamate metabotropic receptor 1)
- COCH (cochlin)
